Set: LJP006 HME1 3H-palbociclib-10
Species: Homo sapiens
Database: Enrichr library LINCS L1000 Chem Pert
Set type: genes differentially expressed after treatment with a drug or compound
Resource: https://clue.io/

Up-regulated or higher (54):
- FRZB (frizzled related protein)
- SLPI (secretory leukocyte peptidase inhibitor)
- FBN2 (fibrillin 2)
- RGS5 (regulator of G protein signaling 5)
- TOB1 (transducer of ERBB2, 1)
- TSPAN31 (tetraspanin 31)
- ADIRF (adipogenesis regulatory factor)
- FAM20B (FAM20B glycosaminoglycan xylosylkinase)
- CCL20 (C-C motif chemokine ligand 20)
- CCNA1 (cyclin A1)
- IL1R2 (interleukin 1 receptor type 2)
- RPS21 (ribosomal protein S21)
- EPCAM (epithelial cell adhesion molecule)
- GSTM3 (glutathione S-transferase mu 3)
- ASPH (aspartate beta-hydroxylase)
- EFNB2 (ephrin B2)
- SLC1A4 (solute carrier family 1 member 4)
- SCG5 (secretogranin V)
- CASP1 (caspase 1)
- PEG3 (paternally expressed 3)
- ADH5 (alcohol dehydrogenase 5 (class III), chi polypeptide)
- CFD (complement factor D)
- RGCC (regulator of cell cycle)
- RAP1GAP2 (RAP1 GTPase activating protein 2)
- F3 (coagulation factor III, tissue factor)
- ASNS (asparagine synthetase (glutamine-hydrolyzing))
- GALNT6 (polypeptide N-acetylgalactosaminyltransferase 6)
- CPM (carboxypeptidase M)
- MX2 (MX dynamin like GTPase 2)
- SST (somatostatin)
- KRT18 (keratin 18)
- HSPA13 (heat shock protein family A (Hsp70) member 13)
- G0S2 (G0/G1 switch 2)
- LPAR2 (lysophosphatidic acid receptor 2)
- DDIT4 (DNA damage inducible transcript 4)
- TXNIP (thioredoxin interacting protein)
- S100P (S100 calcium binding protein P)
- SPINK4 (serine peptidase inhibitor Kazal type 4)
- NR4A2 (nuclear receptor subfamily 4 group A member 2)
- PMAIP1 (phorbol-12-myristate-13-acetate-induced protein 1)
- TREM1 (triggering receptor expressed on myeloid cells 1)
- PTGS1 (prostaglandin-endoperoxide synthase 1)
- ANXA4 (annexin A4)
- NRIP3 (nuclear receptor interacting protein 3)
- FOLR1 (folate receptor alpha)
- CHAC1 (ChaC glutathione specific gamma-glutamylcyclotransferase 1)
- PDGFD (platelet derived growth factor D)
- IL1B (interleukin 1 beta)
- FAS (Fas cell surface death receptor)
- CXCL8 (C-X-C motif chemokine ligand 8)
- TIMP3 (TIMP metallopeptidase inhibitor 3)
- DUSP6 (dual specificity phosphatase 6)
- AREG (amphiregulin)
- BCL2A1 (BCL2 related protein A1)

Down-regulated or lower (28):
ABCC5 AKAP12 BATF3 CCNE2 CDC25A CEACAM5 DCN EED GALNT1 GMNN HSPA8 KNG1 KRT13 LTF MAGEA3 NEB NUP62 PKIA PLS1 PTN RFC2 RRAGD RRM2 SCN3A SIRT3
SLC1A1 SLC27A2 TBC1D4
